Organism: Homo sapiens
Source: Enrichr library Table Mining of CRISPR Studies
Set type: hits from tables of published CRISPR screens

Genes (33):
SATB2 TNFAIP2 APC GPRC5A CDKN2B ACVR2A SMAD4 RUNX3 IGF2 CCND2 SOX9 USP12 FGFR1 PRKN G0S2 CTCF PTEN ITGB1 TP53 FOXA1 MYC MAP3K21 RHOB TLR3 FGFR3
KLF5 BMPR1A DGCR8 BPTF HNF4A ERBB2 TCF7L2 NCOR2

Set: Peak literature curated ai loci, PMC6131244 (Table1)
Study: PMC6131244
